18β-Glycyrrhetinic acid_LS 180
Homo sapiens, Harmonizome dataset Tahoe Therapeutics Tahoe 100M Perturbation Atlas

18β-Glycyrrhetinic acid perturbation in LS 180 cell line (Tahoe Therapeutics)

Set type: drug perturbation
Association: gene-drug perturbation associations by differential expression of gene following drug perturbation
Measurement: gene expression by RNA-seq

Increased expression (100):
- GAPDH (glyceraldehyde-3-phosphate dehydrogenase)
- SLC12A2 (solute carrier family 12 member 2)
- HSP90AA1 (heat shock protein 90 alpha family class A member 1)
- LDHA (lactate dehydrogenase A)
- FTL (ferritin light chain)
- LOC102724023 (glutamine amidotransferase class 1 domain containing 3B)
- AREG (amphiregulin)
- RPS12 (ribosomal protein S12)
- RPS19 (ribosomal protein S19)
- LMO7 (LIM domain 7)
- RPL12 (ribosomal protein L12)
- LGR4 (leucine rich repeat containing G protein-coupled receptor 4)
- RPS3 (ribosomal protein S3)
- RPL9 (ribosomal protein L9)
- RPL23 (ribosomal protein L23)
- TXNIP (thioredoxin interacting protein)
- B2M (beta-2-microglobulin)
- RPL11 (ribosomal protein L11)
- SOX9 (SRY-box transcription factor 9)
- EXT1 (exostosin glycosyltransferase 1)
- MYO1E (myosin IE)
- RPL18 (ribosomal protein L18)
- ATP2B1 (ATPase plasma membrane Ca2+ transporting 1)
- MUC6 (mucin 6, oligomeric mucus/gel-forming (gene/pseudogene))
- GAREM1 (GRB2 associated regulator of MAPK1 subtype 1)
- FAT1 (FAT atypical cadherin 1)
- FOS (Fos proto-oncogene, AP-1 transcription factor subunit)
- RPL37 (ribosomal protein L37)
- RPL37A (ribosomal protein L37a)
- EPS8 (EGFR pathway substrate 8, signaling adaptor)
- EIF1 (eukaryotic translation initiation factor 1)
- RPL26 (ribosomal protein L26)
- RPL31 (ribosomal protein L31)
- SLC38A2 (solute carrier family 38 member 2)
- PHLDA1 (pleckstrin homology like domain family A member 1)
- EEF2 (eukaryotic translation elongation factor 2)
- ENO2 (enolase 2)
- MBNL1 (muscleblind like splicing regulator 1)
- ZFP36L1 (ZFP36 like 1 zinc finger CCCH-type)
- FTH1 (ferritin heavy chain 1)
- FOSB (FosB proto-oncogene, AP-1 transcription factor subunit)
- RPL7 (ribosomal protein L7)
- MARCHF3 (membrane associated ring-CH-type finger 3)
- TMSB10 (thymosin beta 10)
- CALM1 (calmodulin 1)
- NR4A2 (nuclear receptor subfamily 4 group A member 2)
- ZSWIM6 (zinc finger SWIM-type containing 6)
- RPL36 (ribosomal protein L36)
- CTNNB1 (catenin beta 1)
- NDRG1 (N-myc downstream regulated 1)
- MUC13 (mucin 13, cell surface associated)
- AKAP13 (A-kinase anchoring protein 13)
- MUC5B (mucin 5B, oligomeric mucus/gel-forming)
- RPL21 (ribosomal protein L21)
- CRIM1 (cysteine rich transmembrane BMP regulator 1)
- VEGFA (vascular endothelial growth factor A)
- PTBP3 (polypyrimidine tract binding protein 3)
- PSD3 (pleckstrin and Sec7 domain containing 3)
- MT2A (metallothionein 2A)
- PPDPF (pancreatic progenitor cell differentiation and proliferation factor)
- CLDN4 (claudin 4)
- SLC7A1 (solute carrier family 7 member 1)
- TTC3 (tetratricopeptide repeat domain 3)
- EZR (ezrin)
- RAPGEF2 (Rap guanine nucleotide exchange factor 2)
- DPY19L1 (dpy-19 like C-mannosyltransferase 1)
- NFAT5 (nuclear factor of activated T cells 5)
- RPS17 (ribosomal protein S17)
- RPLP0 (ribosomal protein lateral stalk subunit P0)
- TNFRSF21 (TNF receptor superfamily member 21)
- BRD2 (bromodomain containing 2)
- LOC112694756 (uncharaterized LOC112694756)
- PPP3CA (protein phosphatase 3 catalytic subunit alpha)
- EGFR (epidermal growth factor receptor)
- ANXA1 (annexin A1)
- CEMIP2 (cell migration inducing hyaluronidase 2)
- UGCG (UDP-glucose ceramide glucosyltransferase)
- LURAP1L (leucine rich adaptor protein 1 like)
- PRG2 (proteoglycan 2, pro eosinophil major basic protein)
- HBEGF (heparin binding EGF like growth factor)
- RPS27 (ribosomal protein S27)
- PPP4R2 (protein phosphatase 4 regulatory subunit 2)
- ITPRID2 (ITPR interacting domain containing 2)
- CLCN3 (Cl-/H+ antiporter 3)
- RPS4X (ribosomal protein S4 X-linked)
- CLIP2 (CAP-Gly domain containing linker protein 2)
- TRIB1 (tribbles pseudokinase 1)
- LIMA1 (LIM domain and actin binding 1)
- HLA-A (major histocompatibility complex, class I, A)
- PGK1 (phosphoglycerate kinase 1)
- RPS14 (ribosomal protein S14)
- SVIL (supervillin)
- APLP2 (amyloid beta precursor like protein 2)
- RNF145 (ring finger protein 145)
- ARHGAP42 (Rho GTPase activating protein 42)
- RPL30 (ribosomal protein L30)
- NAP1L1 (nucleosome assembly protein 1 like 1)
- RPS2 (ribosomal protein S2)
- EMP1 (epithelial membrane protein 1)
- RPS26 (ribosomal protein S26)

Decreased expression (100):
NPSR1, PTMA, ANXA2, KRT18, AGAP1, HSPA5, KRT8, AHNAK, ACTG1, S100A6, MDM2, FERMT1, CEMIP, GPHN, DENND1A, ONECUT3, SBF2, HSPD1, RPL34, ANTXR2, NALF1, NFIA, HMGB1, CANX, H1-0,
ATP1B1, GRIN2B, SLC7A11, PPP2R2A, KPNB1, MSI2, PRSS3, HSP90B1, IMMP2L, DSG2, TAS2R14, GCC2, SAMD5, GMDS, TPM4, GBE1, ERC2, BTBD9, MYO1D, HNRNPU, FLNB, PAN3, TNS4, ACTN4, GOLGA4,
FAF1, SPTBN1, MAP4, TAF15, TPT1, HNRNPA2B1, SLC35F3, NCOR1, BAZ2B, RAD21, LRRFIP1, GREB1L, FUT8, BIRC6, ZFAND3, AGR2, CAPZA1, DLG1, PIGR, PARP4, PATJ, ZCCHC7, GFPT1, BACE2, BCAT1,
RIN2, OGA, PTPRR, RBM39, ARFGEF2, CDC42BPA, FRMD5, ANK3, RREB1, MAML2, DLGAP1, CASK, VCL, PRELID2, CCND1, ITFG1, ESYT2, SMARCC1, CD2AP, EHBP1, EXOC4, PRKDC, AP3B1, ZMYND8, GPRC5A
